Organism: Homo sapiens
Source: Enrichr library LINCS L1000 CRISPR KO Consensus Sigs
Set type: genes differentially expressed after knockdown, knockout, mutation or overexpression of the named gene
Resource: https://maayanlab.cloud/sigcom-lincs/#/Download

Up-regulated or higher (245):
ABCA3, ACAA2, ACAT2, ACTA2, ADAM22, ADGRF5, ADIRF, ADK, AGR2, AHCYL2, ALDH2, ANXA3, ANXA6, AOC1, ARMCX1, ASCL1, ASS1, ATF3, ATP1A2, ATP5F1B, ATP8A1, AZIN1, AZU1, BASP1, BEX1,
BEX3, BMP2, BTG1, CACNA2D2, CCN1, CCN2, CD177, CD320, CDC42, CDH1, CDH17, CDH5, CEACAM5, CEACAM7, CEMIP, CES1, CFD, CHODL, CHPT1, CLCA1, CLDN5, CLEC11A, CLEC3B, COCH, COL6A3,
CPE, CRABP1, CYP4B1, DACH1, DDAH1, DDAH2, DLD, DLK1, DMTF1, DNAJA1, DNAJB6, DNAJC12, DNAJC15, DUSP6, EGFL6, EIF1AY, EMP2, ENPP2, EPB41L4B, F3, FABP1, FAM13A, FAM171A1, FBXL12, FILIP1L,
FNBP1, FOXF1, FOXJ3, FRZB, G0S2, GALNT6, GAP43, GEM, GJA1, GLCE, GLUL, GPA33, GPD1L, GSE1, HEPH, HGF, HILPDA, HMGA1, HOPX, HSD17B4, HSPA8, ICA1, ID1, ID3, IGBP1,
IGFBP5, INSR, JADE3, JCHAIN, KDM5D, LCP1, LDB2, LEFTY1, LGALS3, LGR5, LIMCH1, LPAR1, LPL, LRP4, LXN, MAB21L1, MAB21L2, MAF, MARCKSL1, MATN2, MECOM, MEP1A, MGP, MNAT1, MRPS33,
MSMB, MUC13, MUC2, MYB, MYL6B, MZB1, NAMPT, NEDD4L, NEFH, NFIB, NID2, NOX1, NPEPL1, NPY1R, NSDHL, NUDT4, NUDT9, NUTF2, OGN, OLFM1, OLFM4, OPHN1, PARM1, PBX3, PCCA,
PCNA, PDE1A, PDE4D, PELI2, PKIA, PKP2, PLA2G2A, PLS3, PODXL, POLR3B, PRKAB1, PRKAR2B, PRSS3, PTCH1, PTEN, PTGDS, PTGES, PTN, PTP4A2, PTPRN2, PVALB, PWP1, RAB13, RAB40B, RAPGEF5,
RASL11B, RBM47, RELN, REPIN1, RFTN1, RGS5, RNASE3, RND1, ROBO1, RPS4Y1, RTN2, RUFY3, S100P, SCD, SCD5, SCNN1A, SELENOP, SERPINF1, SIRT3, SLC12A2, SLC25A46, SLC26A3, SLC2A3, SLC5A6, SLC6A14,
SLC75A1, SMAP1, SMYD3, SOX9, SPRED2, SRGN, SSR4, STYXL1, SYBU, SYNJ2BP, SYT1, TACC2, TAF7, TARP, TBX2, TBX3, TCIM, TENT5A, TFF1, TFF3, TFPI, TFPI2, THBS4, TIMM17B, TM4SF1,
TMC5, TMEM135, TMEM35A, TOX, TP53I3, TSPAN7, TSPAN8, TSPYL5, TTC39A, TUBA1A, TUBB2B, UCP2, UGDH, VASH2, VDAC1, WLS, XBP1, XPNPEP1, ZG16, ZW10

Down-regulated or lower (245):
GYPC, KAT2B, CXCL9, ROPN1B, KMO, GAS7, VTCN1, THBS2, SLC16A1, TMOD3, REXO2, TGM2, AHCYL1, PPFIA1, CASP8, SKAP2, G3BP1, MFAP5, AKR1C3, COMT, VNN1, ADAM28, DSP, CXCL10, AMIGO2,
CAMK2N1, IFI44L, HOXB6, CA2, CCR5, LSM5, GSAP, PPFIBP1, STK10, GSDME, RSAD2, SEC16A, CCDC86, COL4A2, RPIA, PURA, VCAN, APOL1, PROM1, ARHGEF4, HSPA2, ADAM10, PKD2, SPOCK1, NSFL1C,
RUNX3, HDAC1, MBP, SERPINE2, AHSP, LEF1, RXRA, ABCB4, WIPF1, GZMA, SPEN, EVC, CSK, TAL1, SERPINA3, ASPM, HOXB2, MFHAS1, AP1S2, EMP3, HK1, VCAM1, MAGEA3, KRT6A, PPP1R3C,
NNMT, FAP, SMC1A, UGT2B28, MAGEA6, HERC2, GC, LY6D, TNS3, TLE1, TM4SF4, SLC6A8, VPREB3, ANXA10, TCL1A, MX2, LCN2, SLC43A3, CD59, ITGA4, NIT1, AQP1, HOXB7, S100A2, XPO1,
TFR2, CASP1, BTBD3, ANPEP, MX1, SPRR1B, MICAL2, AIM2, NOTCH2, SDC3, SUN1, MOCOS, TRIB3, IGSF3, GPR18, OSTM1, SULF1, MMP7, MICAL3, C1QB, TFEC, RTP4, IFIH1, B4GALT5, CRIP2,
MYH10, MYRF, GAS1, F5, RNF130, ANO1, CCNB1, ZHX2, MAPK1, KRT7, IL1A, PDHX, TNFRSF21, ALAS2, ABLIM1, SLC2A1, PEA15, CD48, SLC47A1, TGFBR3, CDC20, TMEM123, PSMB9, NMI, MUC16,
SRC, AK4, CD58, C3, MAD1L1, CXCL11, TNC, CLEC2B, NUSAP1, PIK3R1, MLXIP, DAPK1, HERC5, CLCA2, PTPRZ1, IFI16, EHF, QPCT, HAT1, RAB38, TNFSF10, DPYD, TPM4, CRISP3, CD164,
ARHGEF12, RASGRP1, CHST1, HS3ST1, AHNAK2, SNX10, CRAT, CCN3, XAF1, STIP1, ITGA6, MFAP3L, NT5E, PRKACB, PRC1, GZMK, LYPLA1, ATP10D, IRF9, PDZK1IP1, NPR3, HBD, ITGB3, XCL1, ZNF638,
TXNDC9, SAMHD1, DUT, PLOD2, ENTPD6, PDZK1, ALDH8A1, DCBLD2, RAB2A, CBS, ENC1, ID2, GPNMB, PIK3CD, LAPTM4B, CENPF, WT1, EVI2A, SCRG1, NOTCH2NLA, SLC39A14, RDX, ALOX5, CYP11A1, BCHE,
PRDX2, OAS2, NELFCD, COL11A1, IL32, COPS7A, GOLM1, TFAP2C, DEPTOR, GLS, GASK1B, EMX2, UBA1, IFIT2, SIRPA, CRYAB, CNDP2, SLC25A1, FAM3C, ORC1

Gene list: MAP3K9
